Organism: Homo sapiens
Source: Harmonizome dataset CM4AI KOLF21J CRISPRi Gene Perturbation Atlas
Set type: gene perturbation
Association: gene-gene perturbation associations by differential expression of gene A following perturbation of gene B
Measurement: gene expression by RNA-seq

Increased expression (292):
FADS6, HJV, CD68, NAT2, H1-6, IZUMO1, CMTM2, MUC1, PIK3C2G, HORMAD2, FCGR2A, ASPA, MYOT, PTGS1, HLA-DMB, FAM153A, GOLGA8R, UPP2, APOF, MZB1, TMEM238L, SMIM31, BMP5, IGFBP7, GFI1B,
SPDYE4, ENPP6, RIMBP2, KCNJ1, SLC22A13, CLEC12A, SLC6A3, CHRNG, RTP3, MS4A4E, SLC46A2, SLC5A7, ALOX15, GNLY, ADRB2, UGT1A8, CSMD3, NPIPA8, MUC20, TMPRSS4, OXT, RBP4, HLA-DPA1, TMC2, CRYAA,
ABCA6, NWD2, EMCN, PHYHIPL, KCNE1, SMIM9, CEP295NL, ASB12, RSPO1, SSTR5, SLC39A5, PTGFR, BSX, BHLHE40, GUCY2D, GMFG, OR1L6, ERAP2, HLF, CATSPERQ, DERPC, STING1, GIPC3, SCEL, ALX4,
SPEM1, KRT80, FOXN4, APOBEC3H, TMPRSS3, MYL10, OR52E5, ASDURF, GK3, SCPPPQ1, DRC5, THSD8, FAM240A, LINC02268, DEFB109B, H4C15, CFAP206, SPDYE9, SPACDR, WDR97, KASH5, SPATA22, ZNF705G, KLHL33, ACOT4,
OR2A7, OR2A5, OR2A2, FPR2, FPR1, HBA2, P2RY8, PIGZ, TSSK4, CFHR3, GGT5, TLE6, C15orf62, OR7D2, SLC22A8, DLK1, ASIC3, ABHD15, BARX1, CACNA1S, C10orf67, DAO, EDAR, C1orf87, TMPRSS11A,
AMIGO3, NUTM2D, VWA3A, INHA, CPA4, NPBWR1, CDH10, TBXA2R, ENTPD3, DRD1, PCDHGA3, NUPR1, C2orf66, ZDHHC11B, ACSM5, DMTN, CYBB, FEZF2, HS3ST6, STAB1, PCDHGB2, AKR1B15, RGS11, SLC13A5, SERPINA5,
IL40, HELT, SERPINB3, ADCY4, GJB6, LAMB3, SYT5, FHOD3, GOLGA8J, GOLGA8T, LRRC24, CFH, RIN1, LMAN1L, ZCCHC12, CHRNA1, DMRT1, SIGLEC16, KLHDC8A, DLX5, NR5A1, SOSTDC1, AKR7A3, ORM1, NIM1K,
SLITRK1, LKAAEAR1, CD8B, TMPRSS12, TMPRSS13, PATE1, XCR1, PADI1, PGM5, GPRC5A, FLNC, CACNG3, GLB1L, ICAM5, SPINT4, TRPM8, ZNF534, POTEF, MST1, GH2, CHRM4, PCDHGA1, HMGCLL1, HSPB2, UST,
CDCA8, LHFPL1, GORAB, TDRP, CTR9, DOC2B, B3GALNT1, SEPTIN1, PKM, EFS, KCNIP3, TIGAR, GALNTL6, AFF4, MFSD6, ZNF410, CENPM, RAB3C, RBFOX1, PUS1, LYPD3, AASDHPPT, C4orf50, CREBRF, CCDC121,
INCA1, CBFA2T3, CCDC68, H4C6, LDHD, C17orf107, SYBU, ANGPT4, IGSF9B, RGS7BP, B4GALT6, CERKL, SLC22A25, RGL4, CMIP, OXCT1, CORO6, FAM76A, SPRED2, SPINK9, PSMB4, VAV3, FOXO4, CMC4, PIP4P2,
GGT1, COX7C, UGP2, KIF1C, CYTH3, LTAP1, RNF114, KIF27, PDGFB, MANBA, PGBD4, RAD52, ZNF254, UBN2, ADCY8, RNF4, GNGT1, STAT5A, EIF4G3, CNNM2, ANKRD17, OSER1, RAB11FIP4, FAM117A, CXCL12,
CHST1, CAPRIN1, ZNF544, DAZAP1, PTCHD1, GNAS, PRSS27, ZFPM1, NAA35, CNOT8, KLK13, PRDM5, FASN, ZNF821, KHDC1, DNAJB9, PLXNC1

Decreased expression (148):
KCNAB1, HPD, OVCH2, ERICH6B, ABCC3, GDPGP1, ZEB1, FILIP1, FAM209A, ZNF597, RGPD4, GRM2, TTLL10, CD53, PPP1R3C, SLC34A2, TRAM1L1, TMEM86A, ARMCX6, AOC3, SV2C, SHISA7, HAS1, JHY, ERVV-2,
INMT, KLRF1, MYH13, PLCD4, CISH, CTXN2, EPPIN, CALR3, LEP, LSMEM1, TUBA3D, PDP1, TUBGCP6, H4C4, F8, LRRC28, SLC25A39, PBX2, ZNF536, CCNE2, HYI, ERLIN1, COA3, AGRN, ZNF771,
YWHAZ, CAMK2G, PEX39, NLRP12, RFC1, RNF144A, GPRIN2, MRPS15, RABGAP1, PSMB5, PHKA2, KRABD5, UQCC2, ZNF223, FECH, SLC33A2, TPH2, RFESD, SUN1, SLC9A6, C11orf42, NOXA1, HBEGF, CBR3, RHBDL3,
ZFYVE28, TMEM74, ZSCAN5A, OSGEP, IPMK, BAG4, HSPB8, CELF2, H3-3A, TNNC2, OXSM, SULT1C4, PRCD, HTR1E, RREB1, CNTD1, ZNF607, PON2, CRAT, LPP, SPATA33, REPS1, NUP155, LRRC75A, IFFO2,
RWDD1, PDLIM7, NDUFC2, TAOK1, BCL7C, NUB1, TMEM79, SCRN1, RBMS2, EPB41L4B, CRKL, DPH1, VRTN, CLTC, CDC42SE2, LAT, SPA17, ADORA1, ROBO2, PCDHB16, RPLP0, RALGAPA1, C9orf40, THOC7, THRAP3,
RAB6B, EEF1D, SH3GL3, RHOG, BTBD6, RAI1, BST1, SLC25A48, MPLKIP, PHKB, NEFH, TRIB1, ARIH2, MTMR2, DOP1B, CHD3, PLPPR3, ACAA1, SUN2, UBE4A, PPID, KIRREL3, UGT3A2

Set: DNAJC16
DnaJ (Hsp40) homolog, subfamily C, member 16.  (NCBI Entrez Gene Database, 23341)
